Organism: Homo sapiens
Source: Enrichr library SysMyo Muscle Gene Sets
Set type: genes differentially expressed in disease samples or models against controls
Resource: http://sys-myo.rhcloud.com/

Up-regulated or higher (300):
STAT2, CLDN15, FOXQ1, LPAR1, HCCS, MCPT8, FABP4, TIMM10, GNG12, RAN, MIR425, TMEM176B, TKT, EPAS1, OSR1, CRABP2, HSPH1, AARS1, CDC45, RAMP1, LIG1, ADAMTS5, NFIL3, ARG2, TNFRSF12A,
MYO1D, GRHPR, SOD3, DDX56, CCND2, NUPR1, IGF2BP1, SLC16A1, HAS2, CYP11B2, TIMP1, LAMB2, ELL2, PRR5, IER5L, HMGA2, TNFSF9, TUBB6, AK2, TLE1, H2AX, SGK1, USP10, PALS2, 2700094K13RIK,
SCARB1, ARF4, MAP3K5, CXCL1, SERPINB1A, EIF6, LMNB1, MAFF, EIF5A, P4HA2, TRIB2, IGFBP7, NUP50, ACAT2, CKS1B, PARP14, EFEMP2, EREG, ABCA1, CDR2, TM4SF1, LSM2, AURKA, WNT10A, IL1RN,
SDC4, PDGFA, YRDC, ADD3, PEG10, STAT3, BMP4, SOX2, MBOAT1, HMX2, PLK1, FOSL1, UBE2T, ANGPTL4, ADM, CAVIN2, PSAT1, FOXD1, DIS3, IARS1, C3, IER3, CCDC80, SEMA3C, ENPP2,
OSMR, WFDC2, FZD8, LAMA4, TRIM47, MGST1, CDCA7, STIP1, SQOR, TMEM176A, IL18RAP, ENOPH1, KTI12, TIMELESS, PGP, BPGM, CNDP2, SDAD1, CDT1, TNK2, RAB32, AHRR, STAT5A, FST, TK1,
ACKR3, GMPPB, SERPINA3G, FBLN5, RANBP1, GYS1, NMT2, GJB2, RPS6KA4, TUBA4A, SNRPA1, TRIP6, PPRC1, GBP2, DUSP16, IGFBP4, ALS2CL, CES2G, 2610002M06RIK, MCM3, SPRR1A, SFPQ, HASPIN, COL1A1, HAT1,
LCN2, GADD45B, STK24, SLC12A2, IL6, MAPKAPK2, PPA1, PRMT7, PI15, RIN1, UAP1, U90926, WWC1, CEBPD, ABHD1, D030056L22RIK, GSR, SEMA3F, FAM3C, GJA1, KIF22, PPAN, NSF, GSTT1, TACC3,
UBE2F, VRK1, 2810004N23RIK, SOD2, AIMP2, GMNN, WDR75, SDF2L1, CCL2, CRELD2, SNRNP40, MCM5, DDIT4, MYO1C, RFC4, LRRC42, NQO1, HMBS, TGFBR3, HBEGF, CYP1B1, MANF, GRB14, SMAD6, PRG4,
CCN3, ANXA8, BCL3, CCND1, EGLN1, FTSJ3, ADAMTS1, RAMP3, CAD, CCN2, INHBB, HSPA5, PTX3, IL4R, PRKD1, PTBP1, CKAP4, NTN1, HYCC1, BST2, GSTO1, UHRF1, AK5, SERPINE1, PPIF,
IL13RA1, MED8, IL33R, SFXN1, MCM4, ITIH2, CAV2, CEBPB, BGN, CTH, TNFRSF10B, PA2G4, ETV1, SLC16A2, SFRP2, B3GALNT1, NRP1, SNAI1, SEPHS2, CCDC86, MGP, CXADR, MCM2, CHCHD7, AJUBA,
CHST7, TOR2A, ASPA, LGALS3BP, CDC6, SLPI, IL6ST, AK4, NSUN2, GLRX, MGL2, MTARC2, FAM43A, OPLAH, MCRIP2, GPR180, HELLS, AHR, GDA, EVA1C, CTSH, MCM7, IL33, MAP4K3, TOMM40,
CYTIP, PPBP, COX18, LOXL4, SLIT2, PLIN4, METTL1, NEK6, HP, CCL5, RRP12, NOCT, PDE1A, AKR1C14, CCN1, LRRC59, SPHK1, SOCS3, SAMD4A, GBP1, NHP2, ERRFI1, CES1G, CTPS1, PSPH

Gene set: MGS333 C2c12 myoblast conversion to fat by PRDM16 v control GSE15895
Study: GSE15895
